CPC001 PC3 24H-bw-b 70c-10.0
Homo sapiens, Enrichr library LINCS L1000 Chem Pert

Set type: genes differentially expressed after treatment with a drug or compound
Resource: https://clue.io/

Up-regulated or higher (22):
ADD3, AKAP13, ANKRD12, ASMT, ATF1, BAHCC1, CALM1, CASKIN2, CD81, CDC14B, CLN3, DHX9, DUSP22, ELK4, ENPP1, EP300, HDC, HNRNPH3, INTS3, VAV3, WASHC3, XPNPEP2

Down-regulated or lower (3):
- CHD8 (chromodomain helicase DNA binding protein 8)
- APRT (adenine phosphoribosyltransferase)
- C11orf71 (chromosome 11 open reading frame 71)
